Streptomycin-120 mg/kg in Saline-Rat-Kidney-3d
Rattus norvegicus, Enrichr library DrugMatrix

Set type: genes differentially expressed in rat or human cells and tissues after a compound
Resource: https://ntp.niehs.nih.gov/drugmatrix/

Up-regulated or higher (282):
Cdkn1c, Cyp1a1, Cipc, Eif3a, Gpatch8, Mgll, Slc22a12, Timm8a1, Inhbe, Usp2, Sertad2, Bmpr2, Atp6v1a, Ipmk, Ybx1, Csde1, Srrm2, Uty, Stt3b, Cyp4a8, Jmjd1c, Nptxr, Anp32a, Pnpla2, Mrpl43,
Mrps5, Asxl1, Fth1, Popdc2, Gpha2, Leng9, Mmp2, Kti12, Plpp3, Trappc5, Tacr1, Ccn2, Src, Ednrb, Nlgn2, Nf1, Spon1, Mapt, Ctsl, Ptprj, Cldn3, Ccnt2, Mgp, Znrf1, Mgat3,
Dus1l, Crem, Cdc50a, Scn4a, Pts, Palm2akap2, Mpp1, Ddc, Ammecr1l, Rin2, Mef2a, Wsb2, Yme1l1, Banf1, Tmed7, Sert1, Cisd2, Nfib, Cul3, Adipor2, Kmt5a, Lamp2, Fndc3b, Atp6v1c1, Hrg,
Wdr37, Ahdc1, Gstm1, Gsta3, Herpud1, Mtarc2, Tnrc6b, Med1, Tpp1, Rcor1, P4ha1, Maf, Ppcs, Tsku, Dab2ip, Per1, Add3, Pum1, Cideb, Cblb, Dgkg, Abcb10, Cd47, Id2, Usp7, Rbms3,
Cavin1, Gdf15, Sars1, S100b, Rpl6, Perp, Adap2, Trio, Lman1, Gldc, Stx7, Vapb, Pals1, Cyp51, Phb2, Slc4a4, Clcn1, Pxmp4, Loxl2, Zfp354a, Agtrap, Magt1, Acsl1, Sppl2a, Csad,
Cxxc5, Cdc42, Cpd, Nt5e, Ube2b, Mrpl18, Capn15, Fkbp5, Kdm5b, Spsb1, Camk2n1, Alcam, Tns1, Sdhd, Enpep, Cpne3, Vdr, Mxd4, Mrpl45, Ccng1, Hspa5, Igfbp3, Gpr21, Klf9, Psmd11,
Tmed9, Cxcl10, Txn1, Bzw1, Ndrg1, Tpm4, Hmgn1, Dapk1, Klf4, Camk2g, Vps51, Bcr, Tmem252, Msl2, Rai14, Slc17a5, Sc5d, Ppp3ca, Klf7, Secisbp2l, Rabl6, Lage3, Rab8b, Minpp1, Park7,
Rpp14, Creg1, Ddx6, Adora3, Map3k12, Gda, Pdia3, Wbp1l, Tsc22d4, Peli1, Rnls, Zeb1, Prelid1, Ltap1, Rbm25l1, Dnajb9, Pabir1, Paics, Atp1b1, Hip1, Hipk2, Stat3, Son, Galm, Idi1,
Qki, Rapgef5, Glod5, Hand1, Wdfy1, Tsc22d1, Tob2, Sult1c2a, Avpr2, Abtb2, Trrap, Tsn, Slc7a12, Tsc22d3, Eps8, Hmga2, Rbbp7, Abcc4, Kcna2, Dao, Depp1, Vmp1, Arhgef12, Espn, Mtmr9,
Chd1l, Ppp4r3a, Prlr, Spp1, Isg20l1, Tnfrsf12a, Chst10, Glul, Myo9b, Ube2g1, Ccdc86, Slk, Papola, Zbtb7a, Abi1, Ddx24, Il33, Dusp2, Eif5, Mtdh, Tcf4, Nat8f3, Dcn, Oxr1, Il6st,
Mau2, Irf2bpl, Txnip, Tln2, Pdlim5, Pnrc1, Tmem183a, Snx5, Cstb, LOC120101643, Ak3, Acta2, Chd4, Pecr, Abcc1, Klf6, Pdpk1, Nup214, Dst, Brd2, Galnt2, Atp2b1, Baat, Tor1aip1, Zdhhc20,
Rrp7a, Desi2, Etf1, Lrp6, Pgap6, Cdk19

Down-regulated or lower (318):
Aadat, Abhd14b, Acaa1b, Acaa2, Acad8, Acadl, Acadm, Acox1, Acss2, Acy1, Adi1, Adss2, Agrn, Agxt2, Ahcy, Akr1a1, Akr1b1, Akr7a3, Aldh6a1, Anapc5, Ankrd13c, Anp32e, Anpep, Anxa5, Ap2m1,
Apoo, Arhgdib, Arl8b, Atp5f1a, Atp5f1c, Atp5f1d, Atp5mc1, Atp5mc2, Atp5mc3, Atp5mf, Atp5pb, Atp5po, Atp6ap2, Atp6v0e2, Bkgd, Bnip3l, Bri3, Bsg, Btf3, C13h1orf115, Calb1, Calm3, Cd74, Cdipt, Cdo1,
Cela1, Churc1, Cisd1, Cisd3, Clcnka, Clta, Cltc, Cltrn, Cmbl, Cmtr1, Cndp1, Coa5, Col6a3, Copb2, Cops9, Cox5a, Cox7a2l, Cox7b, Crtap, Cryab, Cryz, Ctnnal1, Cux1-ps1, Cx3cl1, Cxcl12,
Cyb5a, Cyp2e1, Decr1, Defb1, Dio1, Dnaja2, Dpp4, Dusp3, Echdc2, Eci3, Efr3a, Eif3h, Eif4g2, Epcam, Esd, Etnk1, Ezh1, Ezr, Fbp1, Fh, Flna, Fmc1, Fmo1, Fn3k, Fos,
Fundc1, Fuom, Fxyd2, G0s2, G6pc1, Gabarap, Gal, Galnt11, Gamt, Gclc, Gclm, Ggh, Gnb1, Gsta2, Gstp1, Gstt1, Gstt3, Haao, Hadh, Hbs1l, Hdac1, Higd2a, Hmgn3, Hnmt, Hnrnpk,
Hnrnpm, Hsbp1, Hsd11b2, Hspe1, Ibsp, Id3, Igfbp5, Immt, Inmt, Ip6k1, Isyna1, Itpa, Kdelr2, Kgd4, Khk, Kiaa1191, Kifc1, Pnp, Krt7, Lamtor1, Ldha, Ldhal1, Ldhb, Lgals3bp, LOC100910973,
LOC103690178, LOC302085, LOC685548, LOC690109, Lrp2, Lrpap1, Ltbp4, Luc7l2, Maf1, Map4k3, Marchf6, Mat2b, Mavs, Mbd3, Mccc1, Mcee, Mdh1, Mdh2, Mesd, Micos10, Mif, Mpc1, Mrfap1, Mrpl41, Mrps16,
Mrps23, Mrps33, Msl3, Msrb1, Mtmr6, Myh9, Nap1l4, Ncbp1, Ndufa10l1, Ndufa3, Ndufa5, Ndufaf8, Ndufb10, Ndufb5, Ndufb8, Ndufs7, Ndufv2, Nek7, Nek9, Nherf1, Nipsnap1, Nit2, Nme2, Nnt, Npc2,
Nr0b2, Nrep, Nudt16l1, Nudt4, Ola1, Osgin1, Ostf1, Oxa1l, Pah, Pck1, Pcolce, Pdcd6ip, Pfdn5, Pgam1, Pgk1, Pkig, Plau, Plpbp, Pole4, Ppp1cb, Prdx1, Prdx2, Prph, Prss8, Psmb3,
Psmb7, Psmc2, Psmc4, Psme1, Pttg1ip, Rab11a, Rab29, Rack1, Rap1gap, Rbis, Rbm39, Rbp1, RGD1561181, RGD1564906, Rida, Rmnd5a, Rnasek, Rnf5, Rnpep, Rpl10, Rpl10a, Rpl12, Rpl21, Rpl23, Rpl29,
Rpl32, Rpl39, Rps10, Rps11, Rps15, Rps17, Rps20, Rps3a, Rps6, RT1-Da, S100a1, S100a4, Samm50, Scoc, Scrn2, Sdhb, Sec22b, Sec31a, Selenbp1, Septin4, Sft2d1, Sgta, Shisa5, Skap2, Slc19a1,
Slc22a18, Slc22a2, Slc25a3, Slc35b3, Slc3a1, Slc6a18, Slpi, Smim7, Smpd1, Snn, Snrnp27, Snx6, Sod1, Sostdc1, Sparc, Spcs3, Sub1, Sumo3, Taldo1, Tbca, Tceal9, Tff3, Tgoln2, Tmem223, Tmem256,
Tmem50a, Tnfsf12, Tpcn1, Tpt1, Tst, Txndc15, Ubqln4, Uqcrh, Vdac2, Vdac3, Vkorc1, Vps29, Wfdc2, Xpo7, Xylb, Yipf1, Ypel3, Zfp36l1
